Organism: Homo sapiens
Source: Enrichr library LINCS L1000 Chem Pert
Set type: genes differentially expressed after treatment with a drug or compound
Resource: https://clue.io/

Up-regulated or higher (62):
- AKR1C2 (aldo-keto reductase family 1 member C2)
- ATP6V0A2 (ATPase H+ transporting V0 subunit a2)
- ATXN2L (ataxin 2 like)
- CARD8 (caspase recruitment domain family member 8)
- CCKBR (cholecystokinin B receptor)
- CCP110 (centriolar coiled-coil protein 110)
- CPN2 (carboxypeptidase N subunit 2)
- CTRB2 (chymotrypsinogen B2)
- CYP51A1 (cytochrome P450 family 51 subfamily A member 1)
- DNAJC15 (DnaJ heat shock protein family (Hsp40) member C15)
- DNM1L (dynamin 1L)
- DPT (dermatopontin)
- EHD2 (EH domain containing 2)
- ETV2 (ETS variant transcription factor 2)
- FGFR4 (fibroblast growth factor receptor 4)
- GNAI3 (G protein subunit alpha i3)
- GPD2 (glycerol-3-phosphate dehydrogenase 2)
- GRK6 (G protein-coupled receptor kinase 6)
- HNRNPL (heterogeneous nuclear ribonucleoprotein L)
- HUNK (hormonally up-regulated Neu-associated kinase)
- IGHM (immunoglobulin heavy constant mu)
- IGKC (immunoglobulin kappa constant)
- IL16 (interleukin 16)
- L1CAM (L1 cell adhesion molecule)
- LETM1 (leucine zipper and EF-hand containing transmembrane protein 1)
- LMO4 (LIM domain only 4)
- LOX (lysyl oxidase)
- LSM14A (LSM14A mRNA processing body assembly factor)
- MAP2K2 (mitogen-activated protein kinase kinase 2)
- MEIS3P1 (Meis homeobox 3 pseudogene 1)
- MLNR (motilin receptor)
- MTMR7 (myotubularin related protein 7)
- NBR1 (NBR1 autophagy cargo receptor)
- NCR3 (natural cytotoxicity triggering receptor 3)
- NEU2 (neuraminidase 2)
- NFIB (nuclear factor I B)
- NPEPL1 (aminopeptidase like 1)
- NPTN (neuroplastin)
- NPY (neuropeptide Y)
- NRSN2 (neurensin 2)
- NRXN2 (neurexin 2)
- OLFML2B (olfactomedin like 2B)
- OR1D2 (olfactory receptor family 1 subfamily D member 2)
- PATJ (PATJ crumbs cell polarity complex component)
- PDE3B (phosphodiesterase 3B)
- PKLR (pyruvate kinase L/R)
- PRNP (prion protein (Kanno blood group))
- PRPF4 (pre-mRNA splicing tri-snRNP complex factor PRPF4)
- PRPSAP2 (phosphoribosyl pyrophosphate synthetase associated protein 2)
- RASA1 (RAS p21 protein activator 1)
- REEP4 (receptor accessory protein 4)
- RELB (RELB proto-oncogene, NF-kB subunit)
- RREB1 (ras responsive element binding protein 1)
- SOS2 (SOS Ras/Rho guanine nucleotide exchange factor 2)
- SRCAP (Snf2 related CREBBP activator protein)
- TAOK2 (TAO kinase 2)
- TCP10L3 (t-complex 10 like 3 (pseudogene))
- TM4SF1 (transmembrane 4 L six family member 1)
- UBR7 (ubiquitin protein ligase E3 component n-recognin 7)
- VCAM1 (vascular cell adhesion molecule 1)
- WNT7A (Wnt family member 7A)
- WSB2 (WD repeat and SOCS box containing 2)

Down-regulated or lower (92):
AASDHPPT, ACYP2, ADCY1, ADGRB3, AGPAT3, AGPAT4, AIMP2, ALX3, APBB2, ARAP2, ARHGAP25, ASAP3, ASGR1, ASMT, ATF4, ATP6V1D, ATP9A, AUP1, B3GALT1, B3GAT1, BCLAF1, BECN1, BLCAP, BLK, BMP1,
C6orf62, CACNA1I, CACNB1, CADM4, CALML5, CBL, CD8B, CDHR1, CENPM, CEP135, CHD3, CIB2, CLN3, COL8A1, CREB1, CRNN, CYP1A1, DEGS1, DHRS9, DNAJC4, DSP, DUSP3, EHD1, EIF1, EIF1AX,
EIF1B, EIF4A1, ELK4, EMX1, EPS8L2, FAM163A, FASTKD2, GABRA4, GABRR2, GATA3, GHITM, HEG1, HHEX, IKBKB, IL1A, JMJD6, KXD1, KYAT3, LINC00652, LINC01565, LRP10, MIR9-1HG, MYL9, NPC1, PIGB,
PLSCR1, POLD4, PSMC6, RAB21, RFC2, SCAND1, SH3BP5, SHB, SLC25A16, THAP11, TMCO1, TMEM258, TRIB1, UBE2J1, UBE2L6, UBE3B, WDR83OS

Gene set: CPC014 A549 24H-s1095-10.0
